Almonertinib (mesylate)_CFPAC-1
Homo sapiens, Harmonizome dataset Tahoe Therapeutics Tahoe 100M Perturbation Atlas

Almonertinib (mesylate) perturbation in CFPAC-1 cell line (Tahoe Therapeutics)

Set type: drug perturbation
Association: gene-drug perturbation associations by differential expression of gene following drug perturbation
Measurement: gene expression by RNA-seq

Increased expression (100):
LAMB3 IGFBP3 MYH9 PPP1R15A HLA-B MT2A FAM13A CCNY CALR ANKRD11 HLA-A MYL6 FLNB BACE2 PTMA VEGFA RPL23 SPTBN1 G0S2 KANSL1 GRB10 RPS3 WSB1 HMGA1 KLF6
AHNAK2 DDIT4 TPT1 ENO1 SAMD4A B2M SMAD3 HNRNPU NPEPPS HNRNPA1 PLAU ACTN4 RPS29 P4HB RBCK1 PTTG1IP PGK1 MAP4K4 CIB1 SEMA4B FUT8 RPL35A MCL1 EEF1G AKAP12
PADI1 HNRNPA2B1 RPS8 TANC2 RPL13A ITGB4 PLEC LMNA B4GALT4 TINAGL1 APOL2 ZMIZ1 KIRREL1 GANAB HLA-C FAM162A MACF1 SCD POFUT4 PTPRF DTNA FDPS FTH1 CMIP STC2
ESYT2 RPS27A FGFR1 HDGF MUC4 NUP58 MCU GNPDA1 RPL26 RPS21 HELZ RPL37A KDM3A NCOR2 CD47 HSPG2 OBSCN FLNA WDR45B HOOK2 SLC2A1 PICALM SESTD1 ITGA5 TNFAIP2

Decreased expression (100):
GAPDH ATP1B1 DCBLD2 ITGB1 EFNA5 YWHAZ ITGA2 CD55 FTL ALCAM LOC112694756 PDIA3 OSMR CDCP1 KRT19 STAT1 RPLP1 FAM3C BICC1 PTPN14 CD2AP FNDC3B TXNIP NRP1 ERRFI1
ARHGAP5 MX1 DSG2 RTN4 NPM1 CALM1 PARP14 COXFA4L3 ARHGAP26 AHR RPS2 ANXA2 RPLP0 ZSWIM6 MACC1 PKM ARIH1 EIF1 POTEF MYO1E IFI16 SP100 NAMPT VDAC1 TFPI
PHF3 HSP90B1 SAMD9 TJP1 HSP90AA1 MBNL1 IL6ST ZBTB20 TSC22D2 SGMS2 HSPA5 RNF19A NABP1 PNRC1 IFIT3 IFI27 IRF2BP2 TGM2 NRG3 APLP2 NFE2L2 MX2 ITGA6 RAB10 FBXW7
BLZF1 JMJD1C STAU1 TES NRIP1 CDC42SE2 GNAS EGR1 PPDPF GOLM2 MMP7 LCN2 RPS6 TMBIM6 DPYD CLTC MATR3 LOC102724023 RPS24 TMEM263 RPS5 LRBA MAP1B AREG IFIT2
